Organism: Homo sapiens
Source: Enrichr library L1000 Kinase and GPCR Perturbations
Set type: genes differentially expressed after knockdown, knockout, mutation or overexpression of the named gene
Resource: https://clue.io/

Up-regulated or higher (300):
NFS1, TAS2R8, HSD3B2, AP4E1, RXFP3, FAM135A, DHODH, CPOX, PLA2G1B, OSTM1, SIL1, OR7E87P, SIX5, SLC15A1, NPHP4, BTC, CAMTA2, LZTR1, SLC25A28, DPH5, NOS3, MAGEB4, NPHP1, CYP19A1, ITSN2,
GABRA4, DEGS1, PVR, RORB, CAP1, TAS2R14, ADRA1A, MCF2L-AS1, GOT1, TMEM156, ZXDB, PURG, TAS2R9, SARDH, ANKRD1, CNBP, MTMR7, OPRD1, CCR9, ZNF214, KIZ, CRYBB2P1, PHF24, KLRA1P, MAMLD1,
MYO7B, ALMS1, ATXN3, FBXL8, INHA, IL18BP, PTH2R, ADAMTS20, TBC1D22B, ZNF355P, PCDH11X, HR44, DRD3, TIGD6, CDH9, ZNF10, H4C6, TAF13, GPATCH2L, EPB41L5, ZNF276, ART4, CDX1, STMN3, FRK,
EDDM3B, REPS1, CYP11A1, FABP2, PPP2R1B, H4C13, SIN3B, HERC4, FAM224A, HES2, TRMT2A, PDE10A, INTS13, NPDC1, SFI1, PHF20L1, GABRB3, TSHR, SPATA1, EIF3A, IFFO1, LOC57399, DUSP7, SLC2A4, BAIAP2,
TRPC3, MGC13053, TNS3, ADAM3A, STARD8, INSIG1, TM4SF4, UTP11, LOC100505960, LCOR, ZNF552, KIR3DL1, PPP4R4, ZMAT5, CHPF2, TRAV8-3, SPATA31F2P, ANKS1B, FUT9, GAB2, TREH, LAMP2, NLRP1, GARRE1, KRT12,
RBM12B, ZNF292, RAB9BP1, PPARA, PLEKHM2, ADAM15, TEX12, CTAGE1, RPS2P45, ATG4B, POU1F1, CXCL3, TRPC5, CNTNAP3B, DDIT4, BTN2A1, PPA1, SPAM1, ABCA11P, TSGA10, PLA2R1, GHITM, ZNF362, RAD21L1, HEXA-AS1,
MMP24, PDK2, NPIPB3, ACOT11, VHL, PLA2G2F, ZNF484, MBIP, SLC25A42, IMPG1, PLCH2, RPS6KB2, GRID2, TAS2R1, ZNF205-AS1, HNRNPA3P1, CYP46A1, HEXB, MGC4859, DIAPH2-AS1, VENTXP1, ACAD8, H2BC15, PAFAH1B2, NR2C2,
TMOD2, RPS3A, CBX7, WBP1L, EXOSC1, GTPBP10, ZNF839, BAIAP3, NEDD8, FGF22, GFOD2, TBX6, NDUFAF4, FADS3, CATR1, FAM13C, ZNF654, KCNV1, KRTAP4-7, SP3P, NAG18, DDX4, TNFSF15, TRAPPC2L, GARNL3,
ZNF37BP, AMZ2, CAPN10, RPF1, HCG9, ZNF471, PATJ, UBE2K, SOHLH2, ATP11A, STRN3, PAPOLB, APOC4, GPX5, TMEM238L, OGA, OR2F2, STAB1, FASTKD4, TLX2, RBBP7, SASH1, AAMDC, SMIM2, NMBR,
NLRP3, OR2B2, ADGB, KNL1, DYSF, FASLG, SLC2A11, TAS2R10, CEP290, MYF5, ZNF780B, FEZF2, MSH4, ZCCHC4, RNF32, EFNB1, KCNA10, ANKRD36BP2, GCM2, LOC1720, PPIAL4A, PLEKHH3, CARS2, SLC4A5, TRAPPC12,
FETUB, ZPR1P1, INVS, PSMA6, LBP, MAGIX, NOP14-AS1, ANKRD55, GNGT1, MIS12, LINC03124, IFNA8, EGFL7, ASCL2, C1GALT1C1, NPVF, RPE65, PDC, MAGI2, MLNR, CYP11B2, CPLX2, SPAG6, FOXD3, MAT2A,
RPL13, PRMT3, TBX1, SIGLEC8, BPESC1, KAZN, ADK, APCS, ATXN2, KLHL35, SLC25A30, MAGEB3, BTF3P11, ZNF391, GNRHR, RARS2, C5AR2, CCDC144A, SLC5A12, AGBL3, LINC00588, RC3H2, SAA3P, BPNT1, HUS1

Down-regulated or lower (300):
AATF, ACRV1, ACSBG2, ADAM20, ADAM22, AKAP11, AKR1A1, AKR7A2, ALOX12, ALPI, ANK2, APH1A, ARHGAP10, ARID3B, ARMC7, ARMCX6, ARR3, ASH1L, ASH2L, ASIC1, ATAD5, AURKC, BAMBI, BARX2, BCL9,
BMP6, BMP8A, BNIP3, BRD7P3, BTG4, BUB1, C11orf16, C12orf43, C22orf46P, C6orf15, CA5A, CABYR, CADM4, CALM2, CAMKK2, CARM1, CASR, CCDC87, CCNA2, CDC25A, CDK13, CDK14, CDX4, CDYL, CEACAM3,
CEBPZ, CEP72, CFAP74, CHRNA3, CHST10, CIT, CLIC1, CLTA, CLUHP3, CRTAM, CTPS1, DCAF7, DCC, DENND5B, DPF1, DRC4, DRD2, E2F1, ECEL1, EEA1, EFEMP1, EML3, ENOX1, ENTPD2, ENTREP3,
EPHB4, FAM174C, FAM20B, FBL, FBXO5, FGF3, FN3KRP, FNTA, FSTL3, FYCO1, GFRA4, GJD2, GLE1, GNA11, GOLGA2P5, GPATCH4, GPD2, GPR31, GRIA4, GRK6, GSTCD, H2AX, HEATR6, HEYL, HMGB3P1,
HMMR, HNF4A, HNRNPUL2, HOXC4, HSD17B12, HSPA14, HSPA5, HTR1A, HTR1D, HYDIN, IFNA17, IFNA6, IGFBP6, IKZF1, IL22, INKA2, INPP5E, IQCE, KANK1, KCNC3, KCNJ14, KIF15, KIF18B, KIFC3, KLF12,
KLHL26, KRT24, KRT38, KRT76, KRT8, KRT84, LARS2, LENEP, LGALS14, LMNB1, LOC100130741, LOC100287483, LOC730227, LOC79999, MAP2K6, MAP6D1, MAP7D3, MBD3, MCM2, MCM3, MIF, MMP25, MOS, MOSPD3, MRPL58,
MRPL9, MTNR1A, MUC8, MUL1, MYO19, NASP, NCAPH, NDUFS7, NEDD4, NEK1, NELL1, NLGN3, NMT2, NOS1, NPHS1, NPHS2, NRF1, NSD2, NSL1, NUDCD3, NUDT1, NUP62, NUP88, NUP93, NYX,
OBP2A, OPN3, OR12D2, OR7C1, PAH, PCBP1, PCNA, PDS5A, PEX6, PFKFB2, PHTF2, PIN1P1, PITPNB, PLAGL2, PLK4, PMPCA, POP4, PPM1G, PPP1R3D, PPP1R8, PPP6R1, PRAMEF11, PRAMEF12, PRKACG, PRKG2,
PRORP, PRPH2, PRRG2, PRUNE1, PUF60, PUS7L, PVT1, RAB5B, RABIF, RABL6, RAD51, RALY, RANBP9, RBL1, RBM42, RDH8, RMI1, RNPEPL1, RPA1, RPL22, RPS6KC1, RRM1, RRP1B, RUVBL1, SEMA4G,
SETD2, SF3B3, SIX1, SLC16A3, SLC22A14, SLC38A3, SLC5A2, SMAD6, SMCHD1, SMCP, SNAPC3, SNRPF, SNX4, SPART, SRR, SSUH2, STAU2, STUB1, SUCLG1, SUMO4, SYNCRIP, TACO1, TADA2A, TADA3, TAF1A,
TAF5, TAOK3, TATDN2, TBC1D10B, TCF7, TEX13B, TEX28, TFAM, TFDP3, TGM2, THOC6, TIMELESS, TLK2, TMEM115, TMEM97, TNP1, TRADD, TRAIP, TRIB2, TRIM21, TRPM8, TSPY1, TTTY14, TUBGCP3, TUFT1,
TYRO3, UBE2C, UBL4A, UBXN1, USP33, VDAC3, VN1R1, VWA7, WDR4, WDR48, WDR77, WEE1, WNT8B, XCR1, XPNPEP2, YTHDC1, YY1AP1, ZNF174, ZNF197, ZNF200, ZNF3, ZNF423, ZNF442, ZNF473, ZSWIM1

Set: EMR1 knockdown 96h MCF7
